Gene set: Fluvoxamine (maleate)_SW 1088
Species: Homo sapiens
Database: Harmonizome dataset Tahoe Therapeutics Tahoe 100M Perturbation Atlas
Description: Fluvoxamine (maleate) perturbation in SW 1088 cell line (Tahoe Therapeutics)
Set type: drug perturbation
Association: gene-drug perturbation associations by differential expression of gene following drug perturbation
Measurement: gene expression by RNA-seq

Increased expression (100):
FTH1 HSP90B1 MT2A B2M NAMPT FAM13A KYNU ENO1 VEGFA STC1 CANX HSP90AA1 SPAG9 MYH9 PLOD2 ARRDC3 HLA-A ELL2 HIVEP2 BRD2 HSP90AB1 ITGA2 NR3C1 ERC2 ATP2B1
SERPINE2 TIMP3 PDIA4 SIPA1L1 PTPRM SON ZMIZ1 RNF145 ADM UBE2D3 ATP13A3 HSPA5 MSN RPS8 ZC3HAV1 FLNA PPP1R15A HIP1 RNF216 TMEM158 SEC61G IL6 GRB10 RPL37A BASP1
COPB1 SLC39A9 POLR2B LOC102724023 TOP2A HNRNPC INSIG2 GOLGA4 YAP1 YEATS2 OXSR1 TNIP1 ANKRD11 ABL1 RYBP RPL11 CD44 YWHAQ SMURF1 FOXO3 UBA6 GFPT1 SEM1 DDIT4 ITGB1
FNDC3A OASL TTC3 HNRNPU DNAJA1 POLR2A ZNF638 BNIP3 THRAP3 ETS1 EPAS1 ERRFI1 SNX9 PRELID2 CYLD TMEM165 SOCS5 LIMS1 TNKS XPO1 CALU EXT1 ARPC2 SEC24A SMARCA5

Decreased expression (100):
- GAPDH (glyceraldehyde-3-phosphate dehydrogenase)
- TGFBI (transforming growth factor beta induced)
- LOX (lysyl oxidase)
- COL6A3 (collagen type VI alpha 3 chain)
- HMGA2 (high mobility group AT-hook 2)
- F3 (coagulation factor III, tissue factor)
- COL1A1 (collagen type I alpha 1 chain)
- IGFBP3 (insulin like growth factor binding protein 3)
- LOXL2 (lysyl oxidase like 2)
- AP3B1 (adaptor related protein complex 3 subunit beta 1)
- PKM (pyruvate kinase M1/2)
- CALD1 (caldesmon 1)
- CDH13 (cadherin 13)
- SEC31A (SEC31 homolog A, COPII component)
- TRIO (trio Rho guanine nucleotide exchange factor)
- COL1A2 (collagen type I alpha 2 chain)
- NDRG1 (N-myc downstream regulated 1)
- PSD3 (pleckstrin and Sec7 domain containing 3)
- CAV1 (caveolin 1)
- RAB7A (RAB7A, member RAS oncogene family)
- DCBLD2 (discoidin, CUB and LCCL domain containing 2)
- LOC112694756 (uncharaterized LOC112694756)
- PRSS23 (serine protease 23)
- COL6A1 (collagen type VI alpha 1 chain)
- TUBB (tubulin beta class I)
- LDHA (lactate dehydrogenase A)
- ACTG1 (actin gamma 1)
- TAGLN2 (transgelin 2)
- RBMS1 (RNA binding motif single stranded interacting protein 1)
- SLC4A7 (solute carrier family 4 member 7)
- ITGA3 (integrin subunit alpha 3)
- TNNC1 (troponin C1, slow skeletal and cardiac type)
- RASAL2 (RAS protein activator like 2)
- VCL (vinculin)
- SRPK2 (SRSF protein kinase 2)
- MBD5 (methyl-CpG binding domain protein 5)
- P4HA2 (prolyl 4-hydroxylase subunit alpha 2)
- TMEM123 (transmembrane protein 123)
- SCAF11 (SR-related CTD associated factor 11)
- TPST1 (tyrosylprotein sulfotransferase 1)
- ANKIB1 (ankyrin repeat and IBR domain containing 1)
- RRBP1 (ribosome binding protein 1)
- NKTR (natural killer cell triggering receptor)
- MAML2 (mastermind like transcriptional coactivator 2)
- PHLDA1 (pleckstrin homology like domain family A member 1)
- TMSB10 (thymosin beta 10)
- TNS3 (tensin 3)
- FUS (FUS DNA/RNA binding protein)
- PPP6R3 (protein phosphatase 6 regulatory subunit 3)
- HM13 (histocompatibility minor 13)
- NRP1 (neuropilin 1)
- KCNMA1 (potassium calcium-activated channel subfamily M alpha 1)
- DLG1 (discs large MAGUK scaffold protein 1)
- JAZF1 (JAZF zinc finger 1)
- PLCB4 (phospholipase C beta 4)
- COL5A1 (collagen type V alpha 1 chain)
- GLIS3 (GLIS family zinc finger 3)
- RPS6KC1 (ribosomal protein S6 kinase C1)
- LPGAT1 (lysophosphatidylglycerol acyltransferase 1)
- CYP1B1 (cytochrome P450 family 1 subfamily B member 1)
- SYNPO (synaptopodin)
- GSK3B (glycogen synthase kinase 3 beta)
- MAP4 (microtubule associated protein 4)
- SDC4 (syndecan 4)
- CADM1 (cell adhesion molecule 1)
- KDM5B (lysine demethylase 5B)
- CDK6 (cyclin dependent kinase 6)
- IGFBP5 (insulin like growth factor binding protein 5)
- DIAPH3 (diaphanous related formin 3)
- FSCN1 (fascin actin-bundling protein 1)
- UFM1 (ubiquitin fold modifier 1)
- TANC2 (tetratricopeptide repeat, ankyrin repeat and coiled-coil containing 2)
- PALLD (palladin, cytoskeletal associated protein)
- COL6A2 (collagen type VI alpha 2 chain)
- FBXW11 (F-box and WD repeat domain containing 11)
- AGAP1 (ArfGAP with GTPase domain, ankyrin repeat and PH domain 1)
- GLS2 (glutaminase 2)
- COL5A2 (collagen type V alpha 2 chain)
- TENM3 (teneurin transmembrane protein 3)
- RABGEF1 (RAB guanine nucleotide exchange factor 1)
- FTO (FTO alpha-ketoglutarate dependent dioxygenase)
- RBMS3 (RNA binding motif single stranded interacting protein 3)
- DSCAM (DS cell adhesion molecule)
- FBN1 (fibrillin 1)
- SERF2 (small EDRK-rich factor 2)
- P4HB (prolyl 4-hydroxylase subunit beta)
- AK1 (adenylate kinase 1)
- TFPI (tissue factor pathway inhibitor)
- GNAS (GNAS complex locus)
- FN1 (fibronectin 1)
- MAP1B (microtubule associated protein 1B)
- WNT5B (Wnt family member 5B)
- ETV6 (ETS variant transcription factor 6)
- ZBTB35 (zinc finger and BTB domain containing 35)
- MARCKS (myristoylated alanine rich protein kinase C substrate)
- TPM4 (tropomyosin 4)
- LRRFIP2 (LRR binding FLII interacting protein 2)
- HDLBP (high density lipoprotein binding protein)
- MMP14 (matrix metallopeptidase 14)
- GANAB (glucosidase II alpha subunit)
